# CPC012 ASC 24H-cid 755673-10.0

Organism: Homo sapiens
Source: Enrichr library LINCS L1000 Chem Pert
Set type: genes differentially expressed after treatment with a drug or compound
Resource: https://clue.io/

Up-regulated or higher (21):
ASPN, ATF1, ATP2B3, CLN5, COPS7B, COPS8, CUL9, DNAJB2, IDUA, IFNGR1, IGKC, IL16, KIF18B, KLHL26, KLK13, LIG3, LPAR2, NPAS2, NRXN3, TAF6, TAF7L

Down-regulated or lower (22):
ADAMTS2, CHN2, CMPK1, CDC14B, GZMK, CD27, GHRHR, ATP5PO, HERC6, EHD1, KDSR, GREM2, GRM1, ATP6V1C1, EPRS1, H2AC11, CDC5L, NRIP1, EIF1AX, ANAPC5, CENPM, AP2B1
